Gene set: GSE127251 Ucp1-KO 30DegC Mm InguinalWAT
Species: Homo sapiens
Database: Enrichr library Diabetes Perturbations GEO 2022
Study: GSE127251
Set type: genes differentially expressed in disease samples or models against controls
Resource: https://appyters.maayanlab.cloud/#/Gene_Expression_T2D_Signatures

Down-regulated or lower (202):
CYP2U1, CYCS, GNAO1, ANKRD9, TMEM40, SPATA17, CIB4, MB, OTOP1, RNF182, OTOF, GRIN3B, PRND, MYH2, PARM1, CSRP3, FABP12, MPC2, SPRY4, SLC16A1, CLEC18A, RASEF, MAL2, ADCY10, MYOZ2,
UGT1A8, MYH7, TMEM45B, MPZL2, ATF3, ZBED6, NOG, CPT1B, RHBG, SLC25A42, KHDRBS3, ACOT2, PAQR9, CCNO, G0S2, HEPHL1, DLAT, FABP3, GK, TMEM79, POLN, TINAG, DIO2, ACSS2, SPINK5,
MYL3, CXCL10, GADD45G, APOO, SLC25A1, SCO2, ANGPTL8, NABP1, EHHADH, TSKU, MUC2, SLC25A34, PDILT, AGPAT2, PLIN5, TMEM253, ACLY, COL10A1, MYLK3, DNAH10, UCP1, COX7A1, CDKN1A, SDSL, SORCS2,
COX5A, ACOT1, DMC1, CEND1, CRABP2, ADRB1, SPTLC3, SPA17, SLC2A5, LDHD, TIMM9, MAP7D2, AGBL1, ADTRP, SLC27A2, DHRS9, CHRNA2, GSTT4, GYS2, PDHB, INSIG1, PLA2G2E, IL23A, SLC25A20, LCTL,
GDF15, HAPLN4, PHOSPHO1, DNMT3L, SLC5A12, MTFP1, ENO1, ATP4B, LMOD2, GP9, TKT, CISD3, TTLL11, KRT79, COQ7, GJA1, CHCHD10, CXCL11, ESRRG, LIPF, MAB21L2, ACOXL, ELOVL6, SFTPA1, SLC15A5,
HCRTR1, MAFF, ALDH3B2, MYH1, CPN2, PANK1, CACNA1A, UQCR10, GPX8, APMAP, ORM2, NCAN, PDK4, LDHB, UQCRQ, ADAM12, DMRTA2, GNG3, ACAA2, HDHD3, DDO, CEBPB, HMGCS1, ANKRD2, GPD1,
MORN5, MFSD2A, ASPG, GOLGA7B, ADRA1A, PLIN2, FGF21, CELA1, PPP1R3B, CIDEA, ACTN2, KCNK3, ACO2, BCL2L10, SLC22A12, ME1, IGSF21, CLSTN3, MRPL34, ACADVL, CLGN, ACOT4, MYL2, TRIML2, ACOT11,
NTS, ADCY3, ZSWIM5, HEBP2, SLC4A4, BRSK2, SLC25A48, DUSP4, IMMP2L, HADHB, MMD2, GPD2, FUOM, NDUFB6, ACCSL, FASN, SYCP3, ROPN1L, PITX3, ELOVL4, MPC1, TIMM10, HAS1, ACOT6, HPDL,
PKP1, ELOVL3
